Organism: Homo sapiens
Source: Enrichr library LINCS L1000 Chem Pert
Set type: genes differentially expressed after treatment with a drug or compound
Resource: https://clue.io/

Up-regulated or higher (5):
ADH5, NOTCH1, POP4, DICER1, NOS2

Down-regulated or lower (20):
AFF1, GTF2H3, HK1, H2BC8, KIF5C, AK2, CLN5, BHLHE40, REEP5, CALU, ICAM3, HOXB8, CRYZ, EBP, ADCY9, NAV2, KIFBP, ISG20L2, IL13RA1, CD80

Gene list: CPC014 HT29 6H-BRD-K79404599-10.0
